Up-regulated Genes In Cerebellum Of ATXN1[82Q] Vs WT Mice GSE108255
Mus musculus, Enrichr library HDSigDB Mouse 2021

Study: GSE108255
Set type: gene signatures collected for Huntington's disease research
Resource: https://www.hdinhd.org/

Genes (243):
Adamts20, Adamts9, Adcyap1, Adgb, Adgre1, Adgrg1, Adgrv1, Adra2a, Aebp1, Agt, Aif1, Anxa2, Aplnr, Apoc1, Apoe, Aqp4, Arhgap36, Arhgap45, Arid5a, Arpc1b, Aspg, Basp1, Bicc1, Blnk, Bmf,
Bmp4, Bmp6, Bmper, C1qa, C1qb, C1qc, C3, C3ar1, C4b, Calhm2, Capn3, Casp3, Castor1, Ccdc121rt2, Ccdc3, Ccdc80, Ccl3, Ccn5, Ccr9, Cd109, Cd14, Cd37, Cd44, Cd52, Cd63,
Cd68, Cd74, Cd84, Cd86, Cebpa, Celsr1, Cemip, Cfap161, Cfap57, Ch25h, Clec7a, Clu, Cmbl, Cnksr1, Cnmd, Coch, Col16a1, Col1a1, Col1a2, Col26a1, Col3a1, Col6a2, Colec10, Colq, Cpne6,
Cpxm2, Creb5, Csf1r, Csf2ra, Csf2rb2, Csf3r, Cst3, Cst7, Ctsh, Ctss, Cx3cr1, Cxcl16, Dab2, Dchs1, Dcn, Dnah10, Dnah2, Dnah3, Dnah5, Dock2, Dock8, Ecel1, Efemp1, Fam163b, Fcer1g,
Fgd2, Fgfbp1, Flnc, Fmod, Fstl1, Fzd2, Fzd9, Galr1, Gbp2b, Gcnt4, Gdpd2, Gfap, Gng4, Gpc3, Gpr183, Gpr34, H2ac19, Havcr2, Hexb, Hpgds, Hrk, Hrob, Hs3st2, Hs3st3a1, Hs3st4,
Id3, Ier5l, Ifit3, Ifitm2, Igf1, Igfbp4, Igsf10, Irf8, Itgax, Itgb2l, Jun, Kcnmb1, Kcns3, Lag3, Lamc2, Laptm5, Lcp1, Ldb2, Lgals9, Lix1, Lpl, Lrrc32, Lrrc36, Lrrc71, Lum,
Ly86, Ly9, Mafb, Mamdc2, Map3k20, Megf6, Mex3a, Mgat5b, Milr1, Mlxipl, Mmp12, Morn3, Mrc1, Mroh7, Mslnl, Mxra7, Myo1f, Myoc, Nbl1, Nckap1l, Ngef, Nnat, Ntng2, Nuf2, Olfm4,
Olfml3, P2ry6, Padi2, Pamr1, Pde1b, Pdlim1, Pfpl, Phldb2, Phyhd1, Pi15, Pik3c2g, Pld4, Plp2, Pnma2, Postn, Prokr2, Ptpn6, Ptprc, Rac2, Rarres2, Rasal3, Rassf9, Rcsd1, Rgs11, Rtl5,
Saxo4, Scn3b, Scn7a, Sdk1, Serpind1, Slc11a1, Slc14a2, Slc15a3, Slc17a8, Slc22a6, Slc4a1, Slc5a5, Slc7a11, Slc9a2, Smim1, Spi1, Srebf1, St8sia2, Stab1, Stmnd1, Stx1a, Tafa2, Tceal7, Tenm2, Tgfbr2,
Timp1, Tlr2, Tlr7, Tmem176a, Tmem179, Tmie, Tnfrsf11b, Tnfrsf1a, Tox2, Trem2, Tyrobp, Unc93b1, Vav1, Vstm4, Wnt4, Zcchc12, Zfhx3, Zfp92
